BRD-K79090631_CGP-60474_MCF7_3_h_0.04_um
Homo sapiens, Harmonizome dataset LINCS L1000 CMAP Signatures of Differentially Expressed Genes for Small Molecules

Set type: small molecule perturbation
Association: gene-small molecule associations by differential expression of gene following small molecule perturbation
Measurement: gene expression by L1000 assay

Increased expression (46):
- 1060P11.3
- ADGRF5 (adhesion G protein-coupled receptor F5)
- AGTR1 (angiotensin II receptor type 1)
- AMACR (alpha-methylacyl-CoA racemase)
- ANOS1 (anosmin 1)
- ANXA3 (annexin A3)
- AOX1 (aldehyde oxidase 1)
- BEX3 (brain expressed X-linked 3)
- CD320 (CD320 molecule)
- CNN3 (calponin 3)
- CXCL14 (C-X-C motif chemokine ligand 14)
- EPCAM (epithelial cell adhesion molecule)
- ERG (ETS transcription factor ERG)
- F13A1 (coagulation factor XIII A chain)
- GGH (gamma-glutamyl hydrolase)
- GHR (growth hormone receptor)
- GLRX (glutaredoxin)
- GNG11 (G protein subunit gamma 11)
- GPC3 (glypican 3)
- IFI6 (interferon alpha inducible protein 6)
- LGALS1 (galectin 1)
- LIMCH1 (LIM and calponin homology domains 1)
- MACROH2A1 (macroH2A.1 histone)
- MAP2K5 (mitogen-activated protein kinase kinase 5)
- MDFIC (MyoD family inhibitor domain containing)
- MECOM (MDS1 and EVI1 complex locus)
- MGLL (monoglyceride lipase)
- NELL2 (neural EGFL like 2)
- NES (nestin)
- PECAM1 (platelet and endothelial cell adhesion molecule 1)
- PLAT (plasminogen activator, tissue type)
- PLS3 (plastin 3)
- PRSS21 (serine protease 21)
- PSD3 (pleckstrin and Sec7 domain containing 3)
- PTPRK (protein tyrosine phosphatase receptor type K)
- S100A9 (S100 calcium binding protein A9)
- SERPINE1 (serpin family E member 1)
- SLC1A1 (solute carrier family 1 member 1)
- SORD (sorbitol dehydrogenase)
- SPINT2 (serine peptidase inhibitor, Kunitz type 2)
- STEAP1 (STEAP family member 1)
- TARBP1 (tRNA guanosine 2 -O-methyltransferase TARBP1)
- THBS1 (thrombospondin 1)
- TSPAN8 (tetraspanin 8)
- TXN (thioredoxin)
- UCHL1 (ubiquitin C-terminal hydrolase L1)

Decreased expression (64):
CD24, ARID4B, BHLHE40, NR2F6, CEBPA, KLF10, OSR2, CEBPB, TOB1, MAGEA3, DDIT4, TGIF1, ELF4, IER2, NCK1, RPP38, DNAJB1, SLC38A1, HOXA1, ADNP, CELSR2, TLE4, JUN, TFAP2C, IER5,
EGR1, VEZF1, DYRK2, ATF3, EGR2, JMJD6, ZFPM2, ADM, SOX4, EED, WTAP, JADE2, SPINK1, ATF1, TUFT1, B3GNT1, NFIL3, HEXIM1, SESN1, MCL1, MFAP5, NFKBIA, CITED2, USP1, CDC25A,
CEMIP, RHOB, ZFP36, PPP1R12A, BAMBI, FZD7, ZFP36L2, SCGB2A1, CADM1, MAGEA6, AUTS2, PER2, PNN, SLC30A1
